# Adar1 Absence Mda5 Adult GSE94387 1

Organism: Mus musculus
Source: Enrichr library RNAseq Automatic GEO Signatures Mouse
Set type: genes differentially expressed between conditions of a GEO RNA-seq study

Up-regulated or higher (250):
2210418O10Rik, 4930447C04Rik, 4930578G10Rik, 4932414N04Rik, 4933407L21Rik, A330044P14RIK, AC182748.3, Acss3, AI607873, Apoo-ps, Asb5, B2m, Bcl2a1b, Bst2, C4b, C920009B18Rik, Caps2, Carinh, Ccdc7b, Ccl21d, Ccl27al, Ccnd2, Cd101, Cdh7, Cep162,
Ces5a, Cmya5, Cntn4, Cntn6, Cog5, Col12a1, Col1a1, Col1a2, Col3a1, Col6a2, Csmd1, Cxcl10, Cxcl16, Cyb5r4, Dcn, Ddx60, Dnai4, Eps8l1, Fgfbp1, Fggy, Fgl2, Fmo1, Fndc7, Gbp10, Gbp2,
Gbp3, Gbp5, Gbp6, Gbp7, Gbp9, Gimap8, GM10025, Gm10273, Gm10600, GM10800, GM10801, Gm12846, Gm13301, Gm13302, Gm14296, Gm14391, Gm14392, Gm14421, Gm14443, Gm14444, Gm14593, Gm15237, Gm16223, Gm16464, Gm17081,
GM17555, GM17615, GM17732, Gm18180, Gm18190, Gm18537, Gm19427, Gm2163, Gm21748, GM21860, GM21962, Gm2810, Gm3373, Gm37515, Gm3883, Gm42718, Gm42957, Gm43302, Gm43498, Gm44790, Gm45038, Gm45105, Gm5316, Gm5859, Gm7336,
Gm7946, Gm8113, Gm8173, Gm9843, GM9864, Gm9955, Gpr55, Gvin-ps4, Gvin1, Gvin2, Gvin3, Gvin4, H2-D1, H2-K1, H2-Q7, H2ac8, H2bc6, H4c17, Herc6, Hsf3, Hspd1-ps3, Ifi203, Ifi211, Ifi27, Ifi27l2a,
Ifi35, Ifi44, Ifi47, Ifit1, Ifit2, Ifit3, Ifit3b, Ifitm3, Ighm, Igtp, Iigp1, Iigp1c, Impg1, Irf7, Irgm1, Irgm2, Kcnv1, Kdm5d, Lgals3bp, Ltbp1, Mkks, Mndal, Mttp, Mx2, Myo6,
Naalad2, Nlrc5, Noct, Nopchap1, Oas1a, Oas1b, Oas1g, Oas2, Oasl2, Ogn, Or2y7, P2ry14, Parp12, Parp14, Pcdhac1, Pgk1-rs7, Phip, Pign, Pkd2l1, Plac9, Plag1, Plp2rt, Pnp2, Potefam3a, Potefam3b,
Potefam3d, Prex2, Prkdc, Rapgef4, Rida, Rigi, Rnf213, Snurf, RP23-417L14.6, RP23-79K4.4, RP24-77E13.10, RP24-77E13.4, Rsad2, Rtp4, Samd9l, Sema3a, Semp2l1, Senp8, Serping1, Siglec1, Skint2, Slamf6, Slc1a2, Slc38a6, Slc7a11,
Slfn2, Slfn3, Slfn8, Sp100, Sp110, Spata31f1b, Spata31f1d, Stat1, Stat2, Stxbp5l, Tbc1d32, Tgtp1, Tgtp2, Thnsl1, Tmeff2, Tmlhe, Tmod3, Tnfrsf19, Trim25, Trim30a, Trim30d, Trim34a, Tsga10, Ube2l6, Ube3a,
Usp18, Usp40, Utp14b, Vcp-rs, Vip, Vmn2r29, Wfdc3, Wwtr1, Xlr3a, Xlr3b, Xlr4c, Zbed6, Zbp1, Zc3hav1, Zcchc7, Zfp1006, Zfp1009, Zfp433, Zfp760, Zfp955a, Zfp973, Zfp988, Zfyve16, Zmym1, Zup1

Down-regulated or lower (250):
Acta2, Obscn, Chgb, Gm11868, Cyyr1, Tesk1, Gm13456, Tead4, Tob1, Sncg, Snrpf, Col18a1, Egr4, En2, Gapdh-ps16, Ltbp4, Kptn, Crim1, Stk24, Kcnab3, Elovl5, Ap1s3, Fntb, Wnt9a, Brpf3,
Per1, Klk1b22, Anxa5, Dock5, 6820431F20Rik, Card10, Kcnc3, Srcap, Ccl27b, Galnt2, Kdr, Gtpbp2, Kdm6b, Apol7b, Hoxb2, Neurod2, P2rx1, Mmachc, Khsrp, Notch4, H3f3b, Smarcc2, Slc6a5, Zfp385c, Fosl2,
Lrrc75b, Rdh13, Sema3g, Ackr3, Bcl9, Slc10a2, Map2k7, Zfp457, Erbb3, Cic, Dhx38, Cd9, Adgrb1, Me1, Lsr, Cend1, Lfng, Ttr, Col4a2, Gm37009, Kcna1, Gm29014, Nfkbia, Tmem145, Pmp22,
Sez6l2, Nefm, Dact1, Gjb1, Lmf2, Gm13260, Leo1, Notch3, Eng, Nfil3, Stap2, Tceal6, Agmo, Abcc9, Nherf2, mt-Co2, Bhlhe22, Mcam, A930033H14Rik, Gpr3, Nova2, Chga, Ramp2, Plin4, Ldoc1,
Tent2-ps1, Bhlha9, Sik1, Polr3e, Igfbp7, Atxn7l2, Ldlr, Smad7, Nectin1, Padi2, Nos3, Tmem267, Esam, Haghl, Slc17a5, Tceal5, Trim43b, Tnfaip6, Prkaca, Ank1, Smim19, Skor1, Flt1, Thsd1, Capn11,
Anxa11, Gm14976, Lamc1, Gm9830, Klf2, Gm13889, Tppp3, Adgrg1, Grap, Tceal3, Midn, Gm3500, Myh11, Nr4a2, Cgnl1, Adgrf5, Zic2, Sart1, Rgs5, Nucb1, Kit, Arhgap27, Plec, Nr1i3, Tprn,
Ca11, Cd109, Ptprb, Syt2, Nkain1, Mideas, Kcnj14, Myl12b, Sema7a, Cxcl12, Ptms, Tbx2, Pvalb, Akap12, Spns2, Fkrp, Abhd16a, Cenpb, Itpr3, Gm10557, GM21967, Slc6a6, Atp1a4, Kcnq4, Cited2,
Atp5me, Hdgfl2, Ptrh1, Irf2bp1, Lmtk3, Col4a1, Gm10171, Plekhh1, Zfp264, Saa3, Ubald1, Rps16-ps2, Slc2a1, Gm19963, Ece1, Tubb2b, Slc6a9, Alpk2, Actl6b, Slc38a5, Ndufb10, Lrrc47, Coro1c, R3hcc1, Cpsf1,
Irgc, Zc3h4, Kank3, Crocc, F2r, Plekhg5, Tpbg, Cdh6, Slc7a2, Hexb, Sf3b4, Gltp, Pcnt, Foxf2, Cant1, Mfsd2a, Fn1, Glra1, Hapln2, Pelp1, Mns1, Wdfy1, Mnt, Eme2, Etv1,
Abca2, Fau, Robo4, Hspg2, Tecr, Mfge8, Anln, Gjd2, Gm18588, Sfrp1, Adamts9, Nefh, Filip1, Fbxo32, Bok, Kctd13, Rasgrp3, Fosb, Os9, Fmnl3, Gins4, Cox7c, Zfp987, Itih3, Ndufb6

Study: GSE94387
